Aspirin-35 mg/kg in Corn Oil-Rat-Kidney-1d
Rattus norvegicus, Enrichr library DrugMatrix

Set type: genes differentially expressed in rat or human cells and tissues after a compound
Resource: https://ntp.niehs.nih.gov/drugmatrix/

Up-regulated or higher (323):
Abhd14b, Acox1, Acsl3, Acsl4, Acsm2, Acss2, Acy1, Acyp1, Adora3, Adss2, Agxt2, Aif1, Akr7a3, Aldh16a1, Anapc2, Anxa5, Apoo, Araf, Arf4, Arfgef1, Arl15, Aspg, Atp1b1, Atp5f1a, Atp5f1d,
Atp5pb, Atp6ap2, Atp6v1c1, Baat, Banf1, Baz1b, Bkgd, Bmp4, Brd2, Bsg, Btf3, Bzw1, C18h18orf32, C1h11orf58, C20h6orf136, Calm3, Canx, Capn15, Casr, Ccdc47, Cd63, Cd74, Cdc42, Cdk5, Cdkn2c,
Cdv3l1, Chd4, Chd8, Chmp5, Chst10, Cib1, Clp1, Cltrn, Clybl, Coa5, Col18a1, Col4a1, Col5a1, Col6a3, Comt, Copa, Copb2, Copz1, Cotl1, Cox7a2l, Cpd, Crym, Csde1, Csrp1, Ctdsp1,
Ctsd, Cuta, Cx3cl1, Cxcl12, Cxxc5, Cyp2e1, Dao, Ddx6, Dek, Dio1, Dpp4, Dynll1, Eif3h, Eif4g2, Eln, Epcam, Ephx1, Erp29, Fbln5, Fhl1, Flna, Fmo1, Fxyd2, Gadd45a, Gars1,
Gatm, Gc, Gclm, Gda, Gfm1, Ggh, Ghdc, Glb1, Glod5, Gnb1, Gng13, Grn, Gsta3, Gstp1, Gstt3, Guk1, Hadh, Hand1, Hao2, Hcfc1r1, Hddc3, Hipk1, Hk1, Hmga2, Hmgb2,
Hnmt, Hnrnpa1, Hpn, Hrg, Hsbp1, Hspa5, Hspa8, Iah1, Ibsp, Idh3g, Igfbp3, Igfbp5, Il33, Inhbe, Inmt, Irf2bpl, Ivns1abp, Kcna2, Kcnt1, Khk, Kiaa1191, Kmt2b, Kti12, Lage3, Lamp1,
Lamtor1, Larp4b, Ldha, Lgals3bp, LOC366772, LOC685548, Loxl1, Lrp2, Lrpap1, Ltbp4, Lypla2, Maf1, Mag, Manba, Map3k12, Marcks, Mat2b, Mbd3, Mbtps1, Mccc1, Med1, Mgat3, Mgst1, Micos10, Minpp1,
Mlycd, Mmp2, Mpc1, Mrfap1, Mrps12, Mrps16, Mrps24, Mrps30, Mrps5, Msmo1, Msrb1, Ndufa5, Ndufaf8, Ndufb11, Ndufb8, Ndufs7, Nedd4, Nherf1, Nit1, Nlgn2, Npc2, Nptxr, Nr2f2, Nrep, Odc1,
Osgin1, P4hb, Pabir1, Papss1, Pbld1, Pccb, Pck1, Pcmtd2, Pcolce, Pecr, Perp, Pgap6, Pgk1, Pklr, Plbd2, Pmp22, Pnpla2, Popdc2, Ppp1cc, Ppp2r1b, Prkra, Prss8, Psmd11, Psmd4, Ptpa,
Pttg1ip, Puf60, Pum2, Raly, Rapgef5, Rbm39, Rbpms2, Ren, Rere, RGD1561181, RGD1565889, Rheb, Rmnd5a, Rnf5, Rpl18, Rps19, Rps5, Rraga, RT1-Da, Sars1, Sc5d, Scn4a, Sec23b, Sec31a, Selenop,
Septin4, Sert1, Sf3b2, Shisa5, Shmt2, Slc22a12, Slc22a2, Slc25a30, Slc25a45, Slc29a3, Slc37a4, Slc3a1, Slc6a18, Slc7a12, Slco1a8, Slco2b1, Slpi, Smad5, Smc3, Snw1, Snx3, Sod1, Sparc, Srsf11, Srsf5,
Ssna1, Stmp1, Dst, Swi5, Tacr1, Taf4, Tagln, Taldo1, Tardbp, Tcp1, Tent4b, Tepsin, Thada, Tle5, Tln1, Tmem150a, Tmem50a, Tmlhe, Tmpo, Tnc, Tns1, Tollip, Tpcn1, Tpd52l2, Tpm4,
Tprg1l, Tram1, Triobp, Trir, Tsc22d1, Ttyh3, Tuba1b, Tubb4b, Txn1, Txnip, Ube2b, Ubqln1, Ubr4, UGT1A6, Upb1, Usp21, Usp5, Vps51, Wbp2, Wfdc2, Wnk1, Ywhah, Zfp469

Down-regulated or lower (277):
Bola1, Tmem223, Tpt1, Cct2, Ninj1, Rpsa, Gabarap, Mtarc2, Lamtor2, Gpx3, Sypl1, Bex3, Atp5mc1, Rbp1, Acaa2, Gsta2, Ddc, Mif, Tmed10, Enpep, Spp1, Wdr83os, Gbe1, Rin2, Uso1,
Mrpl28, Prelid1, Id2, Bola3, Anxa1, Immt, Hnrnpm, Dpp7, Pc, Wdr18, Tmem256, Hspe1, Eif5, Etfb, Rida, Atp5f1c, Ephx2, Arl2bp, Dnaja2, Prodh2, Cbs, Pts, Tnfsf12, Ndufa3, Rab29,
Fst, Ccn2, Ndfip1, Atp6v0b, Akr1a1, Lyz2, Psenen, Tbce, Atp5mc2, Park7, Glyatl2, Tspan8, Lypla1, Vrk3, Klk1b3, Atp5mc3, Cul3, Actl6a, Naxd, Rpl29, Ran, Chpt1, Oplah, Rab17, Pah,
Defb1, Ndufb7, Anpep, Son, Sostdc1, HIAT1, Sult1c2a, Psat1, Fam120a, H1f0, Use1, Dnttip2, Pdcd2, Psph, Snrnp27, Mapt, Rps3a, Eef1b2, Tmed2, Hibadh, Ywhae, Lzts2, Glul, Slc4a4, Tmed7,
Sesn1, Spp2, Depp1, Ndufv2, Trim35, Folr1, Sdhd, Lamp2, Vegfa, Ldhb, Sub1, Hnrnpk, Fbp1, Cdc50a, Prxl2b, Ndufb5, R3hcc1, Acaa1b, Palm2akap2, Sorbs1, Umod, Fth1, Lactb2, Arl8b, Septin2,
Ctsf, Pacc1, Xylb, Cryz, Cox7b, Cmbl, Stmn1, Luc7l2, Rps7-ps20, Retreg1, Dusp7, Wsb2, Acat1, Ehd1, Ubl3, Churc1, Urod, Adhfe1, Egf, Plpbp, Krt7, Nptn, Ppp1cb, Zfand6, Tff3,
Pnp, Slc6a8, Kank1, Slc38a3, Exosc4, Prph, Brox, Amfr, Gatad1, Tst, Atp5mf, Prpsap2, Rps11, Psmb4, Cops4, Rab11fip3, Ncbp1, Tm9sf2, Acadl, Ptcd3, Slc25a4, Dnpep, Cox5a, Selenof, Dus1l,
Rtl8a, Ube2r2, Rpl10, Esd, Fuca1, Pgcka1, Clta, Cycs, Fbxo22, Bnip3l, Sdcbp, Ndufs6, Echs1, C5h1orf210, Atp5po, Washc3, Rab3ip, Papolb, Rack1, Cyb5a, Timm10, Mcrip2, Rpl35a, Wdr13, Rab5if,
Ndufs2, Chchd3, Mpp1, LOC100125365, Uap1l1, Mrps7, Fahd2a, Dusp11, Decr1, Sec11a, Tarbp2, Rtcb, Rpl39, Rps20, Rps15, Aadat, S100a16, Abcb10, Mmp14, Uqcrc2, Tsen34, G6pc1, Mrpl32, Uqcrh, Selenoh,
Apcs, Arl6ip5, Sephs1, Grpel1, Mrpl16, Rbm8a, Rbis, Cwc27, Fmc1, Babam2, Rfk, LOC690109, Krcc1, Rhoc, Gk, Ankrd13c, Ybx1, Tgoln2, Itm2c, Ctsh, Slc22a18, Rpl32, Ltap1, Rps8, Eci3,
Phb2, Fbxw5, Auh, Nme2, Nnt, Rps17, Aldh6a1, Rpl6, Psmb3, Pdcd6ip, Calml4, Eef2, Rpl23, Atp13a1, Bri3, Memo1, Epb41l5, Mdh2, Rps10, Rab11a, Pitrm1, Mrpl41, Sccpdh, Fibp, Psmc2,
Cstb, Bach1
